# ESRRA KO MOUSE GSE16623 CREEDSID GENE 2159

Organism: Mus musculus
Source: Enrichr library TF Perturbations Followed by Expression
Set type: genes differentially expressed after knockdown, knockout, mutation or overexpression of the named gene
Resource: http://www.ncbi.nlm.nih.gov/geo/

Up-regulated or higher (213):
Tstd1, Pla2g5, Gdpd3, Slc2a5, Fmnl1, Hmgcs2, Nefl, Apoc1, Dnajb1, Hao2, Trpc3, Arg1, Sergef, Cox6a2, URAHP, Ttc39c, Dnase1, Tmem8b, Pon1, Tdo2, F2, Epor, Adra2b, Cxcr4, Agmat,
Pigq, Plk3, Bhmt, Abcc4, Mbl2, Pla2g10, MARC2, Olfm4, Chrdl1, Dusp6, Apoa1, Apof, Plg, Cry2, Hspa2, Serpinc1, Tsc22d3, Clybl, Emilin2, Haus7, Rev1, Ambp, Ptgr1, Nqo1, Rbp4,
Osr2, Prkag3, Slc25a47, C8g, Esrp1, Popdc3, Tc2n, Osbpl5, Gpat3, Sc5d, Srd5a1, Cyp1a2, Nox4, Scg5, Krt10, Cbs, Kcnab2, Sardh, Rundc3b, Nxph4, Gc, Mn1, Iglc2, Cd81, Map2k6,
Nt5c2, B3galnt1, Pfkp, Pik3c2g, Prnp, Gypc, Cxcl10, Mknk2, Jchain, Cyp24a1, Agmo, Flvcr2, Osgin1, Alas2, Dock9, Ccs, Cox7a1, Slc27a5, Plekhb1, Hpx, Uox, Dnajc6, Slc2a9, Slc22a4, Npb,
Apoa5, Tmem252, Unc13b, Camk1g, Acsm5, Cyp26b1, Colec11, Mat1a, COX8BP, Fabp7, Rgn, Itih4, Slc10a6, Pdk2, Nab2, Timd4, Coq10b, Ahsg, Itih3, Spns3, Glod5, Wfikkn2, Ciart, Ankrd34b, Cxcl14,
Nr1d1, Hlf, Nap1l5, Zmynd12, Tnfrsf21, Pmaip1, Krtap1-5, Cwh43, Npr2, Neurog2, Per2, Rundc3a, Vtn, Gnmt, Qprt, Hspa1b, Zbtb16, Apob, C9, Klf10, Azgp1, H2ac25, Cdk5rap1, Alb, Thap4,
Coro2a, Hspa1a, Bhlhe40, Mex3d, Smcp, Amz1, Foxred2, Ccl5, Aldh1a1, Pdk4, Orm1, Dmkn, Txnip, Rcan1, Klf11, Per1, Klf1, Fabp1, Cdh2, Cirbp, Egr1, Ndrg2, Rbks, Rnd2, Rbm11,
Fgb, Dbp, Ucp1, Cadm4, Ltc4s, Cidea, Noct, Cyp27b1, Ttyh3, Usp2, Cps1, Upp2, Uroc1, Atp4a, Manf, Fmr1nb, Clic3, Dhtkd1, Rarb, Aldoa, Slc66a3, Apoe, Apoc3, Herpud1, Cdkn1c,
Tmtc4, Dusp9, Ddit3, Pdxp, Acaa2, Thrsp, Slc25a25, Apoa2, Grhl1, Hamp, Ift54, Mab21l3, Kcp

Down-regulated or lower (210):
Ackr3, Acot1, Acsl1, Adamts15, Adss1, Anln, Anpep, Anxa13, Anxa9, Arg2, Arhgap11a, Arl15, Asb11, Asb9, Asns, Avpr1a, Bhlhb9, Birc5, Bmal1, Bsnd, Btc, C1qc, C4b, Calb1, Casp7,
Casr, Cbfb, Ccdc71l, Ccna2, Ccnb1, Ccnb2, Ccne2, Cd14, Cd24a, Cd55, Cd68, Cd72, Cdc20, Cdca8, Cdk1, Cfd, Chn2, Cish, Ckap2, Ckb, Cldn16, Col1a1, Col1a2, Col3a1, Col4a1,
Col4a2, Col5a2, Ddias, Defb1, Dnah12, Doc2a, Dpt, Dtx4, Dusp15, Ecm1, Ect2, Elmod1, Elovl2, Emp1, Enpp6, Esrra, Exoc3l4, F5, Fa2h, Fabp5, Fam25a, Fbln7, Fgf18, Frem2, Fst,
Ftcd, Gadd45a, Gas2l3, Gbp3, Gcgr, Gclc, Glrx, Gpr84, Gpsm2, Guca2a, Hacd1, Helz2, Hepacam2, Hmgcr, Homez, Hoxd10, Hsd11b1, Hsd17b14, Hsp90b1, Hspa4l, Dap, Ifi44, Ifitm1, Ifitm3, Igf2bp1,
Igfals, Insc, Isg20, Itga6, Itgb6, Jarid2, Kcnj1, Kcnq1, Krt7, Lcn2, Lonrf3, Lpl, Lrp12, Lynx1, Lypd2, Malat1, Mcm4, Mcm5, Mdfic, Mdk, Mki67, Mogat2, Mpv17l, Mtr, Ncapg2,
Neat1, Nfil3, Ninl, Nipal2, Nisch, Nol4l, Npas2, Nrbp2, Nrep, Nrg1, Olfml1, Oxgr1, Papss1, Pbk, Pdilt, Pgam2, Pla1a, Pla2g7, Plcxd2, Plin5, Plod2, Postn, Ppp1r14d, Prc1, Prkd1,
Prxl2a, Ptgds, Ptger3, R3hcc1, Rhobtb1, Rhov, Cck, Rnf24, Rrm2, S100a8, S100a9, Scin, Sdf2l1, Serpinb8, Serpinh1, Sertad4, Sfrp2, Sfxn3, Sh3bp2, Shcbp1, Shisa4, Slc13a4, Slc34a2, Slc38a1, Slc40a1,
Slc4a1, Slc4a9, Slc5a3, Slc6a15, Snx29, Snx31, Socs2, Sostdc1, Spag5, Srsf5, Sult1a1, Synpr, Sytl2, Tagln, Tars3, Tet2, Tinagl1, Tmem169, Tmem207, Tmem37, Tmem45a, Top2a, Trim35, Trim59, Tspan1,
Tuba1a, Tubb2a, Tubb2b, Ube2c, Vegfd, Wsb1, Wscd2, Rad51, Ybx2, Ypel2

Study: GSE16623
